Gene list: CPC006 RMUGS 6H-bms-536924-11.1
Species: Homo sapiens
Database: Enrichr library LINCS L1000 Chem Pert
Set type: genes differentially expressed after treatment with a drug or compound
Resource: https://clue.io/

Up-regulated or higher (37):
ABCC5, AMDHD2, AQP7, ARHGAP19, ARHGAP22, ARIH1, ATP5PO, CDC42EP4, CEP97, CHP2, CLDN15, COL4A3, COMMD8, CYP51A1, ERG, HUS1, IPO7, ITGA2B, KAT8, KLHL27, LAGE3, LHCGR, NOLC1, NUBP2, OR10J1,
PAX8, PRDM16, RRP1B, SLC14A2, STK38, STUB1, SYNRG, TALDO1, TANC2, TERF1, ZXDB, ZXDC

Down-regulated or lower (43):
- GOLGA1 (golgin A1)
- LSM14A (LSM14A mRNA processing body assembly factor)
- HLA-DMA (major histocompatibility complex, class II, DM alpha)
- CPNE6 (copine 6)
- NAXD (NAD(P)HX dehydratase)
- GNB5 (G protein subunit beta 5)
- ATP2A3 (ATPase sarcoplasmic/endoplasmic reticulum Ca2+ transporting 3)
- NRF1 (nuclear respiratory factor 1)
- ITSN1 (intersectin 1)
- CDH2 (cadherin 2)
- ZYX (zyxin)
- AHCYL2 (adenosylhomocysteinase like 2)
- BLMH (bleomycin hydrolase)
- CHRDL1 (chordin like 1)
- TWF2 (twinfilin actin binding protein 2)
- KIDINS220 (kinase D interacting substrate 220)
- XRCC4 (X-ray repair cross complementing 4)
- HEMK1 (HemK methyltransferase 1, mitochondrial release factors N(5)-glutamine)
- NOTCH1 (notch receptor 1)
- HHLA1 (HHLA1 neighbor of OC90)
- ARHGAP33 (Rho GTPase activating protein 33)
- PTPN12 (protein tyrosine phosphatase non-receptor type 12)
- EIF5A (eukaryotic translation initiation factor 5A)
- AICDA (activation induced cytidine deaminase)
- LHX1 (LIM homeobox 1)
- CHMP6 (charged multivesicular body protein 6)
- DSG2 (desmoglein 2)
- DPYD (dihydropyrimidine dehydrogenase)
- HBB (hemoglobin subunit beta)
- TCERG1 (transcription elongation regulator 1)
- ADRB3 (adrenoceptor beta 3)
- ARID4A (AT-rich interaction domain 4A)
- ARHGAP35 (Rho GTPase activating protein 35)
- HLA-F-AS1 (HLA-F antisense RNA 1)
- ZSCAN16 (zinc finger and SCAN domain containing 16)
- ATF7IP2 (activating transcription factor 7 interacting protein 2)
- CLEC7A (C-type lectin domain containing 7A)
- ZSCAN12 (zinc finger and SCAN domain containing 12)
- DOCK9 (dedicator of cytokinesis 9)
- VPS26C (VPS26 endosomal protein sorting factor C)
- CA4 (carbonic anhydrase 4)
- HDAC6 (histone deacetylase 6)
- ATP2B3 (ATPase plasma membrane Ca2+ transporting 3)
